Organism: Homo sapiens
Source: Enrichr library LINCS L1000 Chem Pert
Set type: genes differentially expressed after treatment with a drug or compound
Resource: https://clue.io/

Up-regulated or higher (65):
- HSPA4L (heat shock protein family A (Hsp70) member 4 like)
- KDM3A (lysine demethylase 3A)
- CST3 (cystatin C)
- FGFR3 (fibroblast growth factor receptor 3)
- SERPINA5 (serpin family A member 5)
- DLK1 (delta like non-canonical Notch ligand 1)
- GPX3 (glutathione peroxidase 3)
- TMX4 (thioredoxin related transmembrane protein 4)
- PNMA8A (PNMA family member 8A)
- CA12 (carbonic anhydrase 12)
- SLC39A6 (solute carrier family 39 member 6)
- PTN (pleiotrophin)
- CCND2 (cyclin D2)
- SUCO (SUN domain containing ossification factor)
- CAPN6 (calpain 6)
- SELENOP (selenoprotein P)
- PRUNE2 (prune homolog 2 with BCH domain)
- STAT5B (signal transducer and activator of transcription 5B)
- CHI3L1 (chitinase 3 like 1)
- COL2A1 (collagen type II alpha 1 chain)
- COBL (cordon-bleu WH2 repeat protein)
- MAGED2 (MAGE family member D2)
- BAG3 (BAG cochaperone 3)
- AURKA (aurora kinase A)
- PIR (pirin)
- AHCYL2 (adenosylhomocysteinase like 2)
- SIK1 (salt inducible kinase 1)
- SYNE1 (spectrin repeat containing nuclear envelope protein 1)
- ABHD4 (abhydrolase domain containing 4, N-acyl phospholipase B)
- RACGAP1 (Rac GTPase activating protein 1)
- P3H2 (prolyl 3-hydroxylase 2)
- SRGN (serglycin)
- HSPH1 (heat shock protein family H (Hsp110) member 1)
- ADGRG2 (adhesion G protein-coupled receptor G2)
- LRBA (LPS responsive beige-like anchor protein)
- KLHDC10 (kelch domain containing 10)
- GALC (galactosylceramidase)
- EVL (Enah/Vasp-like)
- SEC24B (SEC24 homolog B, COPII component)
- PON2 (paraoxonase 2)
- CDK19 (cyclin dependent kinase 19)
- SMAD3 (SMAD family member 3)
- TNS1 (tensin 1)
- GPC3 (glypican 3)
- FAM13A (family with sequence similarity 13 member A)
- YKT6 (YKT6 vesicular SNARE protein)
- HSPA1A (heat shock protein family A (Hsp70) member 1A)
- GPSM2 (G protein signaling modulator 2)
- P4HA1 (prolyl 4-hydroxylase subunit alpha 1)
- HSPA8 (heat shock protein family A (Hsp70) member 8)
- NUDT9 (nudix hydrolase 9)
- GPX2 (glutathione peroxidase 2)
- DNTTIP2 (deoxynucleotidyltransferase terminal interacting protein 2)
- SLC7A11 (solute carrier family 7 member 11)
- BLVRA (biliverdin reductase A)
- TARP (TCR gamma alternate reading frame protein)
- ME1 (malic enzyme 1)
- JMJD6 (jumonji domain containing 6, arginine demethylase and lysine hydroxylase)
- HP (haptoglobin)
- NPTX2 (neuronal pentraxin 2)
- GALNT11 (polypeptide N-acetylgalactosaminyltransferase 11)
- UCHL1 (ubiquitin C-terminal hydrolase L1)
- SERPINI1 (serpin family I member 1)
- BPGM (bisphosphoglycerate mutase)
- XIST (X inactive specific transcript)

Down-regulated or lower (55):
AKAP12, AMIGO2, ANXA1, CAPN1, CCN1, CD200, CD24, CDC45, CEBPD, CHGB, COL10A1, COL7A1, CRIP2, CXADR, DCTPP1, DHFR, EGFR, EIF4EBP1, FXYD5, GART, GNG11, HLA-DQA1, HLA-DQB1, HNMT, ID1,
IER3, INHBA, LGALS3BP, MARCKSL1, MCM4, MCM6, MEF2C, MGAT4B, NEAT1, PAQR4, PBX3, PHLDA1, PLAU, PLS3, PNP, PRKCD, RFTN1, RPS4Y1, RRAS2, SDC1, SLC25A1, SLC5A6, SNAI2, TAGLN2, TCFL5,
TFPI2, THBS1, TPM1, TSPAN4, ZFP36L1

Set: LJP005 BT20 24H-radicicol-0.37
